CPC014 A375 6H-s1003-10.0
Homo sapiens, Enrichr library LINCS L1000 Chem Pert

Set type: genes differentially expressed after treatment with a drug or compound
Resource: https://clue.io/

Up-regulated or higher (117):
- FAM182B (family with sequence similarity 182 member B)
- ATP2A3 (ATPase sarcoplasmic/endoplasmic reticulum Ca2+ transporting 3)
- CALM3 (calmodulin 3)
- LAMB4 (laminin subunit beta 4)
- ABHD2 (abhydrolase domain containing 2, acylglycerol lipase)
- TBXA2R (thromboxane A2 receptor)
- OXA1L (OXA1L mitochondrial inner membrane insertase)
- NOSIP (nitric oxide synthase interacting protein)
- ZC3H7B (zinc finger CCCH-type containing 7B)
- BAZ2A (bromodomain adjacent to zinc finger domain 2A)
- INTS9 (integrator complex subunit 9)
- ASCL1 (achaete-scute family bHLH transcription factor 1)
- BRD3OS (BRD3 opposite strand)
- PREPL (prolyl endopeptidase like)
- TEF (TEF transcription factor, PAR bZIP family member)
- NFIB (nuclear factor I B)
- TG (thyroglobulin)
- APOA1 (apolipoprotein A1)
- HBS1L (HBS1 like translational GTPase)
- PMS2P3 (PMS1 homolog 2, mismatch repair system component pseudogene 3)
- ANXA2P1 (annexin A2 pseudogene 1)
- BBS4 (Bardet-Biedl syndrome 4)
- KCNMA1 (potassium calcium-activated channel subfamily M alpha 1)
- ADCY1 (adenylate cyclase 1)
- GMFB (glia maturation factor beta)
- AURKA (aurora kinase A)
- PPID (peptidylprolyl isomerase D)
- KLK13 (kallikrein related peptidase 13)
- DDX28 (DEAD-box helicase 28)
- IGFBP1 (insulin like growth factor binding protein 1)
- NRG1 (neuregulin 1)
- DECR2 (2,4-dienoyl-CoA reductase 2)
- TBC1D1 (TBC1 domain family member 1)
- CCNC (cyclin C)
- CHML (CHM like Rab escort protein)
- IL27RA (interleukin 27 receptor subunit alpha)
- MYOZ1 (myozenin 1)
- ANXA2P2 (annexin A2 pseudogene 2)
- KDELR2 (KDEL endoplasmic reticulum protein retention receptor 2)
- NPR2 (natriuretic peptide receptor 2)
- MOG (myelin oligodendrocyte glycoprotein)
- GPR31 (G protein-coupled receptor 31)
- BFSP1 (beaded filament structural protein 1)
- HOXA11 (homeobox A11)
- NABP1 (nucleic acid binding protein 1)
- MIS18A (MIS18 kinetochore protein A)
- KLHL35 (kelch like family member 35)
- BTD (biotinidase)
- RAD50 (RAD50 double strand break repair protein)
- GNL3L (G protein nucleolar 3 like)
- ANXA4 (annexin A4)
- ATOSB (atos homolog B)
- ITGA2B (integrin subunit alpha 2b)
- NR0B2 (nuclear receptor subfamily 0 group B member 2)
- NR0B1 (nuclear receptor subfamily 0 group B member 1)
- C5AR1 (complement C5a receptor 1)
- CAMK2B (calcium/calmodulin dependent protein kinase II beta)
- PPP1R26 (protein phosphatase 1 regulatory subunit 26)
- ZNF329 (zinc finger protein 329)
- KNG1 (kininogen 1)
- AHNAK (AHNAK nucleoprotein)
- TAF6 (TATA-box binding protein associated factor 6)
- KAT6A (lysine acetyltransferase 6A)
- KCND3 (potassium voltage-gated channel subfamily D member 3)
- PNLIPRP2 (pancreatic lipase related protein 2 (gene/pseudogene))
- SQSTM1 (sequestosome 1)
- LDB3 (LIM domain binding 3)
- IGKC (immunoglobulin kappa constant)
- CASKIN2 (CASK interacting protein 2)
- MPP3 (MAGUK p55 scaffold protein 3)
- CCKAR (cholecystokinin A receptor)
- HAVCR1 (hepatitis A virus cellular receptor 1)
- NRF1 (nuclear respiratory factor 1)
- DTNA (dystrobrevin alpha)
- IFNA2 (interferon alpha 2)
- TMEM156 (transmembrane protein 156)
- ITGA2 (integrin subunit alpha 2)
- ADRA1A (adrenoceptor alpha 1A)
- IL16 (interleukin 16)
- ALOX5AP (arachidonate 5-lipoxygenase activating protein)
- P2RY13 (purinergic receptor P2Y13)
- AMZ2 (archaelysin family metallopeptidase 2)
- CCT6A (chaperonin containing TCP1 subunit 6A)
- APOO (apolipoprotein O)
- CCDC144A (coiled-coil domain containing 144A)
- TCF12 (transcription factor 12)
- YIPF1 (Yip1 domain family member 1)
- TACR2 (tachykinin receptor 2)
- EPS15 (epidermal growth factor receptor pathway substrate 15)
- RELB (RELB proto-oncogene, NF-kB subunit)
- PPP1R12B (protein phosphatase 1 regulatory subunit 12B)
- CRBN (cereblon)
- ESR1 (estrogen receptor 1)
- PTPN13 (protein tyrosine phosphatase non-receptor type 13)
- CACNA1I (calcium voltage-gated channel subunit alpha1 I)
- FOXC2 (forkhead box C2)
- ODAD2 (outer dynein arm docking complex subunit 2)
- ITPK1 (inositol-tetrakisphosphate 1-kinase)
- CD180 (CD180 molecule)
- JMJD7 (jumonji domain containing 7)
- BMP3 (bone morphogenetic protein 3)
- SIRT3 (sirtuin 3)
- DICER1 (dicer 1, ribonuclease III)
- BCLAF1 (BCL2 associated transcription factor 1)
- OSM (oncostatin M)
- PLS1 (plastin 1)
- CDC5L (cell division cycle 5 like)
- C6orf62 (chromosome 6 open reading frame 62)
- NPRL3 (NPR3 like, GATOR1 complex subunit)
- WASHC3 (WASH complex subunit 3)
- MARS1 (methionyl-tRNA synthetase 1)
- OR10J1 (olfactory receptor family 10 subfamily J member 1)
- CAV1 (caveolin 1)
- YJU2B (YJU2 splicing factor homolog B)
- CAPN9 (calpain 9)
- PROM1 (prominin 1)
- GLS (glutaminase)

Down-regulated or lower (97):
FASTKD2 POU3F2 CPT2 GPM6B MCM3 GJB3 ETV5 NOX4 HELZ DDX3X FBXL8 CCL11 SCP2 COMMD8 COL10A1 GJB4 KRT24 IL1B DHX38 C2 H2BC8 RINT1 FOXG1 ZNF862 PPP1R17
CXCR4 NRAS DCT CALU TNFRSF4 DOCK9 TIMCC RITA1 NOC2L CTLA4 DPM3 LINC01565 ACRV1 CHL1 FER SF1 CLIC4 H3C8 TCF20 AIF1 EFCAB11 CTSS UBR5 EPB41L1 ACTG1
RPL18 ALPK3 CTBP2 EIF1AX TRIB1 DBF4 ARHGAP25 NPRL2 CALM1 CAMSAP2 MZF1 ATRX AGRN GAP43 ATF7IP AKR1D1 CEBPD RGS5 CDC45 APPBP2 JADE2 BABAM2 ARHGEF7 VAT1 PKLR
PLXNA1 OXSM METTL4 EDAR DLG5 COCH NTRK2 PCM1 DUSP7 TPD52L2 RPAP1 PYGL EPAS1 EBP AMBN KCND3 PPP6R1 ACYP2 SSTR3 ACTL7A H3C11 AKR1C1
